Gene list: Hectd3 Bmdms Novicida Infection GSE104127 1
Species: Mus musculus
Database: Enrichr library RNAseq Automatic GEO Signatures Mouse
Study: GSE104127
Set type: genes differentially expressed between conditions of a GEO RNA-seq study

Up-regulated or higher (250):
Ncam1, Msrb3, Sfrp4, Grb14, Syde1, P3h4, Htr1b, Enah, Vgll3, Aldh1a2, Hoxc6, Ddr2, Lrig1, Gpx8, Dlc1, Ddah1, Nectin3, Tpm2, Col5a1, Gsta4, Tnc, Nexn, Myl9, Tmem98, Cttn,
Gnao1, Mrc2, Fermt2, Sparc, Pdlim1, Serp2, Serpine2, Stard13, Fam174b, Sulf1, Plac9, Flnc, Hoxd8, Cyp1b1, Angpt1, Fbln2, Col6a3, Nkd2, Tm4sf1, Ldb3, Yap1, Fgf7, Fkbp10, Samd4, Tmem121,
Fndc4, Rpl39l, Arhgef17, Tnfrsf12a, Cldn12, Map1b, Ngf, Bcat1, Has2, Ndn, Hoxc11, Dlg5, S100a16, Ncs1, B4galt2, Efemp1, Smoc1, Hoxa11, Prss23, Rhox4b, Nedd4, Hspg2, Tln2, Cavin1, Ccn4,
Elovl4, Oacyl, Tspan18, Slc4a4, Tyro3, Loxl4, Adh7, Tcf7l1, Scara3, Pabpc4l, Fibin, Hoxc8, Apcdd1, Dzip1l, Evc, Sema5a, Fbln1, Ptk7, Lamb1, Col11a1, Tspan6, Wnt5a, Nckap1, Dclk1, Lrrc32,
Ccn2, Amotl2, Glis2, Fgfr2, Fhl2, Slc2a10, Loxl1, Osbpl5, Nsg1, Ddr1, Kif26b, Lgr6, Myh10, Wwtr1, Sfrp1, Golm2, Plagl1, Glis3, Efna5, Tpm1, Enpp3, Coch, Phgdh, Adam12, Mylk,
Fam20a, Dkk3, Ltbp1, Serpinf1, Fat1, Ggt7, Tagln, Hoxc4, Tjp1, Tgfb2, Ankrd1, Lrch2, Adgrl1, Cdr2l, Gdf11, Mex3a, Hes1, Igsf10, Twist1, Igkv4-59, Nipal1, Nfib, Igf2, Slit2, Phldb2,
Farp1, Fat4, Ccdc80, Slc43a1, Tead1, Pwwp3b, Kirrel1, Erbb2, Pitx1, Serpinh1, Tmem47, Tead3, Pdzrn3, Cdh11, Acta2, Tgfb1i1, Evc2, Rarb, Sorcs2, Gnai1, Fzd2, Dbn1, Eya2, Col3a1, Dpysl3,
Nes, Svep1, Ehd2, Pcolce, Avpr1a, Pawr, BC034090, Syde2, Jam3, Sec16b, Vangl1, Fam78b, Mtcl1, Cdc42ep1, Bicc1, Gjc1, Col8a1, Traf4, Foxc2, Mpdz, Pard3, LHFP, Peg10, Col5a2, Fn1,
Rpl35rt, Ror2, Gm20472, Gpc4, Cfap69, Sox4, Thbs2, Anxa11, Pcdh1, Kctd15, Tead2, Pcdhga11, Ptprg, Sfrp2, Tbx15, Kcnip3, Pde3a, Crlf1, Cdh2, Grb10, Arhgap42, Gzme, Pappa, Cald1, Pdzd4,
Srpx2, Unc5b, Prkd1, Fbn1, Gli3, Mustn1, Rpl37rt, Parva, Mxra7, Erhrt-ps, Foxc1, Hs6st2, Olfml3, Ptpn14, Arg1, Fgd1, Cxcl12, D030025P21Rik, Ccl6, Stk39, Amotl1, Ryk, Parm1, Ccn1, Wnt5b

Down-regulated or lower (250):
1700128F08Rik, 4931422A03Rik, 9930111J21Rik1, 9930111J21Rik2, Abca12, Abcg1, AC125149.3, AC133103.1, AC133103.2, Adra1a, Aftph, AI607873, AIM1, Aloxe3, Anpep, Anxa11, Aox1, Arel1, Arsb, Atp13a4, B130006D01Rik, BC049352, BC147527, Bdh2, Bsn,
C3ar1, Casp1, Cav1, Cdh23, Cdkn1c, Chgb, Ciita, Clec4a3, Clec4b1, Clrn1, Cntnap2, Col4a5, Coro2a, Cpne5, Cpne9, Crebrf, Csf2ra, Csmd2, Csnk2a1-ps3, Csprs, Ctf1, Ctsh, Ctss, Ahrr, Cyp26c1,
Dcdc2b, Dck, Dcst1, Ddit3, Cr2, Dio2, Dnhd1, Dpep2, Dqx1, Dusp28, Efcab6, Eif4e1b, Elovl7, Epsti1, F9, Fcgr1, Fcrl1, Flt3, Folr2, Ftl1-ps1, Fxyd2, Gdpd3, Gla, GM10025, Gm10295,
Gm11331, Gm12033, Gm12185, Gm13323, Gm15931, Gm17334, Gm18782, GM21750, Gm2316, Gm2a, GM42641, Gm42791, Gm45105, Gm5431, Gm57858, Gm5970, Gm6736, Gm7609, Golph3l, Gpnmb, Gpr157, Gsdma2, Gsg1l, Gstm1, Gvin-ps3,
Gvin5, H2-Aa, H2-Eb2, H2-Q6, H2af-ps2, Hectd3, Hif3a, Hsd17b14, Ifi27l2a, Ifit1bl1, Ifit3, Ifit3b, Iglon5, Il15, Il3ra, Il7r, Iqsec2, Irf5, Irgm1, Isoc2b, Itgax, Kcnab1, Kcnq3, Kdr, Mpp1,
Klf4, Lag3, Lefty1, Lgals3bp, Liph, Lmtk3, Lpl, Lrrc61, Ly6a, Ly6e, Mab21l3, Majin, Mamdc2, Mcoln3, Mef2b, Mgam, Misp, Mkrn1, Mocos, Ms4a6b, Ms4a7, Msrb1, Psap, Myh7, Mylip,
Nap1l5, Napsa, Nlgn3, Nlrx1, Npy, Nr1h3, Nupr2, Oas1a, Oas1c, Oas1g, Oas2, Oas3, Oasl2, Onecut2, Or8b53, Orm1, Otud1, Pappa2, Parp12, Pde7b, Pink1, Pira2-ps1, Pld3, Pln, Pltp,
Pou3f1, Ppihl, Prss50, Prxl2b, Psg29, Psmb10, Psmb9, Psme2b, Rasgef1b, Rbm43, Rgs1, Rgs17, Rhov, Rhox4d, Rnf135, Rnf144a, Rsph9, Rtn4r, S100a1, Sack1f, Samd11, Samd9l, Samhd1, Scd3, Sdc3,
Sectm1a, Serpinb1c, Serpini1, Siglec1, Slc17a8, Slc18a1, Slc4a3, Slc9b2, Slfn3, Slfn9, Smarcal1, Smpdl3a, Sp100, Sp110, Spib, Spsb2, Stac2, Stat1, Tc2n, Tektip1, Tenm1, Tent5c, Tle2, Tle6, Tlr3,
Tlr8, Tmem140, Tmem229b, Tmod1, Trim12c, Trim14, Trim26, Triml1, Tspan7, Tstd1, Ugt1a7c, Ugt1a9, Upp2, Usf1, Vcpip1, Veph1, Vipas39, Vsir, Vwa5a, Ypel2, Zdhhc15, Zfp111, Zfp319, Zfp366, Zfp467
